# Rational Cooperating Layers Yields GSE89521 2

Organism: Homo sapiens
Source: Enrichr library RNAseq Automatic GEO Signatures Human
Set type: genes differentially expressed between conditions of a GEO RNA-seq study

Up-regulated or higher (250):
ABCA6, ABLIM3, ACOX2, ADAM23, ADAP2, ADCY1, ADGRE4P, ALOX15, ALOX5AP, AMPD3, ANKH, ANKRD22, ANTXR2, ANXA2, AOAH, APOD, APOE, AQP9, ARHGAP45, ART3, ATOH8, ATP9A, BCL2A1, BPI, C3,
C5AR1, CACNA2D4, CAMSAP2, CASK, CAST, CCDC88B, CD14, CD163, CD36, CD38, CD44, CD55, CD82, CD86, CDH24, CEBPE, CHPF, CHST2, CKAP4, CLEC4D, CLEC7A, COL7A1, CR1, CRISPLD2, CTSB,
CTSD, CTSH, CXCL8, CYBB, CYTIP, DACH1, DCUN1D3, DDIT4L, DLX2, DNASE2, DYSF, ELK3, EMP1, ENC1, ENPP1, ENPP3, ENTPD7, EPX, ETV1, F5, FBXO21, FCAR, FCER1G, FCGBP, FCGR2B,
FCGR2C, FCMR, FCN1, FCRLA, FEZ1, FGD4, FGR, FLOT1, FN1, FPR1, FPR2, FUCA1, GATA2, GCNT2, GFI1, GNA12, GNLY, GPAT3, GPNMB, GPR65, GPR84, GRN, HDAC7, HGF, HK2,
HMOX1, HP, HPSE, ICAM1, ICAM3, IDS, IER3, IFI30, IFI6, IGSF3, IGSF6, IL1RAP, IL4I1, IL4R, INAVA, IRF2BPL, IRS1, ITGA9, ITGAM, ITGB7, JAML, KCNK13, KCTD12, KIAA0513, LACC1,
LGALS3, LRP12, LRRC25, LRRK2, LSP1, LST1, LTA4H, LTB, MAFB, MCEMP1, MCUB, MEGF9, MERTK, MFSD6, MGAM, MMP14, MMP9, MNDA, MPEG1, MRC2, MVP, NBPF8, NCF1, NCF1B, NCF1C,
NCF2, NFKBIZ, NIBAN2, NQO1, NQO2, OLR1, ORAI2, OSBPL11, PADI4, PDE4B, PECAM1, PEG10, PHLDA1, PIK3R6, PLAUR, PLEKHO1, PLEKHO2, PLXDC2, PLXNA2, PRG2, PRNP, PSAP, PTAFR, PTK2, RAB37,
RAB7B, RAPGEF2, RBM38, RBM47, RELB, RHEX, RIN3, RIPOR2, RP11-872D17.8, RXFP2, S100A12, S100A8, S100A9, SAT1, SCML1, SCN9A, SCPEP1, SDC2, SEMA3C, SEPTIN10, SERPINA1, SERPINB9, SGK1, SGMS1, SGSH,
SIGLEC7, SIGLEC9, SKIL, SLC15A3, SLC16A6, SLC26A11, SLC37A2, SLC45A3, SLC6A13, SLC7A7, SLC8A1, SLCO2B1, SLFN5, SNAI2, SORT1, SOX4, SP140, SPP1, SPRY4, STK17B, STS, STX3, SULF2, SYTL3, TBC1D12,
TBC1D4, TCN1, TENT5A, THBS1, THEMIS2, TLR8, TMEM38A, TMTC1, TNF, TNFAIP2, TNFAIP3, TNFRSF10D, TREM1, TRIB2, TRIM16, TUT4, TVP23C-CDRT4, TYMP, TYROBP, UPP1, VNN2, VSIR, VWA5A, YAP1, ZFP36L1

Down-regulated or lower (250):
AARS1, ABCB10, ABHD15, ACAT2, ACSS2, ADA, ADD2, ADGRA2, ADISSP, ADM2, AGT, AKAP7, ALDH1L2, ALDOC, ALS2CL, ANK2, AOX1, APBA1, ARL2, ASIC1, ASNS, ASS1, BATF, BCAT1, BCL11A,
C1orf115, C1orf21, CA2, CACNA1E, CACNA2D3, CAMK1, CAMKV, CAP2, CASP4, CBX6, CCN3, CCR2, CD244, CEBPA, CERS1, CHAC1, CHST4, CLDN12, CLMB, CNIH4, CNN3, COBLL1, COL4A5, COLGALT2, CPM,
CPXM1, CRISPLD1, CSF3R, CTH, CTSG, CX3CR1, CYP51A1, CYTH3, DDN, DEFA4, DEFB1, DHCR24, DHCR7, DIPK1B, DPYSL3, EBF3, EGLN1, ELMO1, ELOVL6, EPDR1, F3, FADS1, FADS2, FAM163A, FANCE,
FDPS, FERMT1, FKBP5, FLT3, FLVCR2, FRMD3, GABRA4, GALNT14, GALNT18, GATM, GBGT1, GCH1, GLUL, GPR12, GPR141, GPT2, GRIK3, GRIP1, GSG1, HAL, HIP1R, HMGCS1, HMGN5, HOMER2, HSD11B1,
HSD17B7, HUNK, ICA1, IFITM2, IGLL1, IL17RE, IL6R, IL7R, ILDR2, INKA1, INPP4B, INPP5A, INSIG1, IRAG1, JDP2, JUN, KAZN, KCNK5, KDM5B, KHDRBS3, LAMP5, LANCL1, LDLRAD4, LHFPL6, LINC03040,
LMO4, LPIN1, LRP11, LRP3, LRRC14B, LSS, MAN1A1, MCOLN2, MFAP4, MLC1, MSMO1, MT-ATP8, MT-CYB, MTHFR, MTND2P28, MTRNR2L1, MTRNR2L10, MTRNR2L12, MTRNR2L4, MTRNR2L8, MVB12B, MVD, MXI1, MYH6, NCALD,
NCAM2, NEUROG3, NHSL2, NREP, NXN, OSBPL5, OTUB2, P2RY6, PALM, PCOLCE2, PCYT2, PDLIM1, PEAR1, PGAP4, PGCKA1, PHACTR3, PHGDH, PKN3, PLAGL1, PLCB4, PLD4, PNMA6A, PODXL2, POMGNT2, PPP1R16B,
PRKACB, PRKAR2B, PROSER2, PRRG4, PRSS12, PRSS57, PRUNE2, PSAT1, PTPRF, PXN, RAB11FIP5, RAB6B, RAC3, RGS16, RNF182, RPUSD3, RRAGD, SATB1, SCD, SCIN, SEMA4A, SEPTIN6, SH3BGRL2, SLC16A10, SLC27A2,
SLC28A3, SLC2A5, SLC38A1, SLC39A14, SLCO4C1, SLITRK5, SLPI, SNTB1, SPNS2, SPON2, SQLE, SRD5A3, STAR, STARD4, STEAP1, SYNGR1, TBC1D2B, TERT, TGM5, TM4SF1, TMEM154, TMEM229B, TMEM97, TNFSF13B, TNIK,
TNN, TSC22D3, TSPAN12, TSPAN13, TSPAN18, TTC7A, TTC9, TUBA1A, U82695.5, UGT3A2, UNC5C, USP41P, VEGFA, VIT, VLDLR, WASF1, WNT7B, WWC1, XBP1, ZBED3, ZBTB16, ZFP92, ZHX2, ZNF275, ZNF395

Study: GSE89521
